Gene set: BB-39-YQ35_0.1uM
Species: Homo sapiens
Database: Harmonizome dataset NIBR DRUG-seq U2OS MoA Box Gene Expression Profiles
Description: Dose=0.1uM, Apraclonidine, alpha2-Adrenoceptor Agonists targeting ADRA1A, ADRA2A (Novartis, 2216)
Link: https://pubchem.ncbi.nlm.nih.gov/compound/2216
Set type: drug perturbation
Association: gene-drug perturbation associations by differential expression of gene following drug perturbation
Measurement: gene expression by RNA-seq

Increased expression (29):
MYL6 PFDN2 RPS21 RPS29 S100A2 RPLP2 CD151 FAU RPLP1 RPL23 C19orf33 COX8A RPL27 RPS27A UQCRQ RPL30 RPL35 RPS13 HSPE1 THOC6 CDK1 UQCR11 RPL18A NDUFA11 RPS10
RPS17 RPL27A ATOX1 RPS11

Decreased expression (21):
DHRS2 CLU CCDC47 ZMAT5 ALG3 KIFC1 RGS12 NOTCH2NLC PKN1 SPATA2L STIL COQ8B MAPK7 MTFR2 ARRB2 CRMP1 PGAM4 SS18L1 HSPA1A NUMB MPHOSPH9
